Gene list: C2-dihydroceramide
Species: Homo sapiens
Database: Enrichr library LINCS L1000 Chem Pert Consensus Sigs
Set type: genes differentially expressed after treatment with a drug or compound
Resource: https://maayanlab.cloud/sigcom-lincs/#/Download

Up-regulated or higher (246):
ABCA8, ABCB4, ABHD17B, ABR, ACLY, ADORA2B, AIM2, ALDH1A1, ALDH1A3, ALDH9A1, AMACR, ANKRD10, ANKRD12, AOC1, APLP2, APOBEC3G, ARHGDIB, ARL6IP5, ASRGL1, ATP6V0E2, ATP6V1F, BAD, BATF3, BCL2L2, BECN1,
C1QTNF3, CA9, CADM1, CAMK1, CAMK2N1, CANT1, CASC3, CCL18, CCR5, CD14, CD164, CD1A, CD1C, CD1D, CD2, CD209, CD9, CDKN2A, CEACAM7, CFTR, CHEK1, CHN2, CHORDC1, CKB, CLDND1,
CLEC10A, CLEC2B, COG7, COL4A2, COL4A5, COL9A3, COLEC12, COPS7A, COXFA4L2, CSF1R, CX3CR1, CXCL10, CXCL11, DAPK1, DFFB, DHX40, DIO2, DMD, DOK2, DRC9, DUOX2, EIF1AY, ELP1, EML3, ENC1,
ENO2, EPHA3, EPHB2, ETV1, EVI2A, EXOC5, F13A1, F3, FABP7, FAP, FGFBP1, FOXF1, FPR3, FUCA1, GALNT12, GASK1B, GATM, GCNT1, GFAP, GLUL, GNA13, GNE, GPNMB, GPR171, GRB2,
GSN, HLA-DMA, HLA-DMB, HOXB13, HOXB6, HOXB7, HPGD, HSPA6, HSPA8, HSPE1, IFI16, IFI44, IFIH1, IFIT1, IFNGR1, IGF1, IGHMBP2, IL1RN, IL32, IMPA2, IPO13, IPO7, IRF8, ITGAL, JAM3,
KCND3, KCTD12, KDELR1, KLHDC8A, KRT17, KRT6A, LAMA4, LCP1, LCP2, LDHA, LGALS2, LGALS8, LIMA1, LMO4, LPAR6, LPXN, LRRN3, MED1, MEX3D, MFNG, MGP, MINDY1, MKNK1, MLF2, MLLT11,
MMP7, MOXD1, MRPS7, MS4A6A, MT1E, MT1G, MTA1, MXRA5, NCK1, NDRG1, NFATC3, NKX3-1, NNT, NPEPPS, NUP85, OAS2, OASL, OXA1L, P2RX4, PAGE4, PAK1, PDE3B, PGAM1, PI3, PIGR,
PIN1, PIP4K2B, PKM, PLA2G2A, PLEKHJ1, PLEKHO1, PLOD2, PRUNE1, PSMB5, PSMD3, RAD23B, RBBP7, RCBTB2, RELB, RGL1, RGS2, RHOA, RLN1, RNF128, RNF167, S100A2, S100B, SASH3, SCAMP1, SELENOP,
SERPINA3, SERPINB2, SERPINB4, SFTPA2, SFTPB, SIRT3, SLA, SLAMF8, SLC11A2, SLC12A8, SLC16A1, SLC1A3, SLC25A11, SLC44A4, SLCO2B1, SNX10, SOCS1, SPARCL1, SPINK1, SPON1, SPOP, SPRR1B, SPTLC1, SRC, SRSF1,
SSX1, ST6GAL1, STAB1, STK39, STX3, STXBP3, SYNGR2, TBX3, TGFBR2, TINF2, TMEM176A, TMEM176B, TMPRSS2, TNC, TNFSF10, TSPAN1, TSPAN8, TWIST1, TXNDC9, UBQLN2, VPS72

Down-regulated or lower (245):
FEZ2, TBC1D5, NT5E, ALDOB, NT5C2, S100A8, GNG11, STEAP3, TCF7L1, DDIT4, ASNS, NELFE, PF4, CFD, DGAT1, KRT81, C5AR1, NOTCH2NLA, ARHGAP29, SUPT3H, EPCAM, APOB, NID2, ELANE, LPIN1,
SLC7A7, INTS8, ALAS2, RPS26, DPEP1, TECR, TES, ISYNA1, XPNPEP1, SLC22A4, CHST15, MS4A3, USP6NL, ALDH5A1, KRT19, PDE2A, PIP5K1B, NPY1R, IMPDH2, ECHS1, TOB1, LDOC1, DLC1, GREB1, SLC6A14,
PPP3CA, DGKZ, PDIA3, CA2, DEFA4, MPO, ARL4A, AZIN1, THBD, PABPC4, TRAPPC12, JCHAIN, ASAP2, PPBP, CAD, PIP4K2A, NHP2, BTG3, BASP1, ELF5, RNASE2, SRGN, SDC1, RIPK2, EIF3G,
SNRPD3, CD38, POU2AF1, CLGN, ADI1, SPG11, URI1, SDC4, PSPH, PSMD4, CUTA, SCUBE2, AP1M2, STC2, CLU, ZFP36, FKBP11, MGAM, TCEA1, CYP1B1, STUB1, CYCS, PLXNC1, MAP1LC3B, LTA4H,
CDH1, CEACAM8, SLC7A11, HMGA1, OPN3, FZD10, HPRT1, G0S2, EYA2, TFRC, STXBP2, XBP1, GPX3, MCFD2, SFRP1, HEPH, ARG1, GREM1, CYBA, TMEM255A, PCDH9, OXTR, CXCL12, RAP2B, HEBP1,
SERPINB1, CYFIP2, CAST, HBB, FABP4, DKK1, ADD3, PCOLCE2, AZU1, MAP4K3, POLR2I, DSG2, PRG2, S100P, AVEN, CLIC5, SMYD2, LEPR, ANXA2, PROM1, TXNL4A, USP13, WWOX, UROS, PPOX,
FTH1, HBD, FXYD5, SNAI2, GPM6B, CLC, YPEL5, YWHAB, PHIP, CYP4B1, ADIRF, SLC4A1, PBX3, BTG1, MXI1, STN1, DACH1, BAG6, PRDX2, THBS1, HECA, SLC39A4, ACAT2, ERAP1, ANXA6,
UBE2C, OAT, MUC16, RRAGD, TIMP4, TENT5A, MSLN, BCAS2, MYH10, BPI, RET, FGB, PRTN3, GPX7, MYBL1, ARPC1B, MAP4K4, HMOX1, ADGRG2, NME4, CHAC1, AHSP, TRIOBP, STAT1, PTX3,
CRISP3, FTO, CTSG, TSPYL5, IER5, PDZD8, FGG, COBL, PLAT, MYLIP, ICA1, ATF3, INHBB, PDIA6, ATF4, RNASE3, PDGFRL, TENT5C, EXOSC8, RAPGEF2, ATIC, CBS, PCK2, SORL1, LXN,
PLAAT1, S100A12, TSPO, RREB1, DLK1, APOC1, ODC1, ITGB1BP1, CD36, DECR1, ZMYND8, SLC27A6, SLPI, ANXA3, PRKAR2B, AREG, UCP2, CYP4F3, PUF60, ACTA2
